Organism: Homo sapiens
Source: Enrichr library L1000 Kinase and GPCR Perturbations
Set type: genes differentially expressed after knockdown, knockout, mutation or overexpression of the named gene
Resource: https://clue.io/

Up-regulated or higher (300):
ABHD8, ACRV1, ACSBG2, ACTN3, ADAM7, ADORA1, AGFG2, AKAP3, AKT2, ALLC, AMELY, AMHR2, ANP32CP, APBA1, ARSB, ASIC3, ASIP, ATF7, ATP6V0A1, ATP9B, ATPAF2, ATXN3L, B3GAT3, BBS7, BEST1,
BMP8B, BORCS6, BORCS8, BTG4, BTN1A1, C16orf95, C1orf50, CACNA1C, CACNB2, CC2D1A, CCDC22, CCIN, CDH8, CDKL5, CDON, CELSR3, CEND1, CHAT, CLASP2, CLN5, CNDP2, CNNM2, CNR1, COLQ, COX7A2,
CRHR2, CRISP1, CTAGE1, CTIF, CYLC1, CYLD, CYTH3, DEFB126, DLX4, DNAJC16, DNASE2, DNASE2B, DUSP21, EDDM3A, EDDM3B, EFNA2, ELK1, ERICH1, EVC, EXTL3, FBXO24, FBXW10B, FEM1B, FGF6, FKRP,
FMO6P, FRAT1, FTL, GABRQ, GADD45GIP1, GALR2, GARNL3, GAS8-AS1, GDAP2, GDF9, GFM1, GFOD3P, GGA3, GK2, GLP2R, GM2A, GNRHR, GPC1, GPR12, GPR137, GPR176, GPX5, GRIK3, GRIN2C, GRK4,
GSG1, GSTZ1, GUF1, H2BC11, H2BC15, H2BC17, H4C2, H4C6, HAND2-AS1, HCG4, HCRTR2, HERC2P3, HTR7, IDH1, IFNAR1, IFT54, IGHA1, IGHG1, IL17RC, IMMT, INPP5B, ITGB1, IZUMO4, JAK3, KANSL3,
KCNK13, KDM4D, KDSR, KEAP1, KIF5A, KMT2D, LCOR, LDLRAD4, LOC100287483, LOC390940, LOC79015, LRFN3, MAGEB3, MAGI2, MANBA, MAP3K2, MAPK4, MAPK8IP2, MATN1, MAU2, MCF2, MEAK7, MFAP3L, MINAR1, MPPE1,
MRPL19, MRTFA, MS4A5, NBR2, NCDN, NDST1, NEK1, NFATC1, NGLY1, NHERF4, NHLH2, NIPBL, NKX3-2, NOX3, NPY2R, NR5A1, NUDC, NUP214, OPA3, OR10H2, OR2J2, OR2S2, OR7A10, PAPOLB, PCBP3,
PCDHA3, PCDHA6, PCDHGB6, PCDHGC3, PCYT1A, PDE3A, PDE6A, PDHA2, PEF1, PGK2, PHF24, PKDREJ, PKNOX1, PLA2G6, PLEKHH3, PLPPR2, PMFBP1, POLDIP3, POU3F3, POU4F2, PPARA, PPFIA3, PPFIBP2, PPP2R5D, PRM2,
PROC, PRPS1L1, PRRG3, PTPRJ, PVT1, QPCTL, RAB40B, RBM34, RFPL1S, RHOC, RIMS2, RNF185, RPL24, RPS16, RPS3A, RPS6, RPS6KA6, RREB1, RXRB, S1PR2, SARDH, SART1, SCLY, SCN10A, SCN7A,
SCNN1D, SENP2, SEZ6L, SH3PXD2A, SHCBP1L, SIRT3, SLC2A8, SLC35H1, SLC38A7, SLC9A5, SMG7-AS1, SMPD1, SMURF1, SNTG2, SNX3, SOX30, SPAG6, SPATA31F2P, SPINT3, SPR, SSBP2, SSUH2, SSX7, STAT2, SYNJ1,
TAAR2, TAF6L, TAS2R13, TAS2R14, TAS2R16, TAS2R7, TBC1D1, TBC1D22A, TCP11, TDRKH, TEAD3, TFE3, TK2, TLL2, TLR6, TMLHE, TNKS, TOB1, TPT1, TRIM3, TRMO, TRPC2, TTC33, TUBG2, TXNRD3,
UBE3A, UBE4A, UBQLN3, ULK4, URB1, USP29, VDAC1, VHL, VPS53, WNT6, WRNIP1, XYLB, YIPF3, ZFR2, ZFTRAF1, ZIM2, ZKSCAN5, ZKSCAN8, ZNF132, ZNF276, ZNF446, ZNF460, ZNF749, ZSWIM1, ZXDB

Down-regulated or lower (300):
NME8, CACNB1, CEACAM3, H3C8, DBR1, EPHB2, BMP4, LOC100131298, E2F4, HCRTR1, TCP10L3, GADD45B, ANKRD55, COA1, TRIM10, GPR32, PKNOX2, LOC100130741, LOC100130331, PHAF1, JPT2, MIER2, RPL8, IFNA10, ZIC3,
GSK3A, CSNK1G1, DMTN, ZNF518A, KRTAP4-7, DDR1-DT, TRMT61A, ZNF484, COQ8B, ADGRF1, AZGP1P1, CREG1, PADI1, PCDHA9, TMSB4Y, GRIA4, NPHS1, TNR, RBPJL, HTR5A, CRYBB3, CELF3, NUP54, BPNT1, SLCO5A1,
RNF216, GIPR, ST3GAL2, PTPRB, LRP6, CRYGA, ZNF350, ADGRG3, ERC2-IT1, CASP5, TFIP11, KIR3DL3, TRPM8, SORCS3, DENND4B, TEX13B, RPL23, NOL10, CRYBG2, EDA2R, PLAA, DDX28, PRMT8, ZBTB7C, MYOD1,
KNL1, CRB1, SLC22A6, PTH, FAM224A, PSG1, BCO1, ATP5F1B, GRM1, IFNB1, KIR2DL2, LINC01565, ZNRF4, CHRNA6, S100A5, STYK1, RPL13A, RHBG, DUS4L, KLF17P1, CASS4, PRDM9, TRIM15, LOC100507009, AGBL3,
HOXB5, SHC3, OR52A1, EEF2KMT, LAMA1, NPTXR, UBAP1, RAD52, GRM2, TGM3, PLAAT2, RPL5, SLC5A12, PRSS23, RPL10, MTMR10, EWSR1, MTA2, CD244, RPL11, RGSL1, AOC4P, KIAA0408, MLL4, ASIC1,
LMAN1L, ALX3, KCNB2, GAN, ZNF613, NPEPPS, MTNR1A, KANK1, ZNF215, GJA8, KIR2DL3, EXOSC1, B3GALT5, KIAA1654, POU3F4, UBE2D4, OSBP2, PLD1, QTGAL, RUNX2, MED25, KIF13A, RGR, S100A13, LFNG,
DLGAP2, ADAMTS20, PRKAA2, CTCF, ZIC4, CEP41, NDUFAF5, DOC2A, NLGN1, RBP3, KCNAB3, OR7C1, PHC3, CAPN10, C1QL1, GPLD1, AEN, SLC16A10, DSCAM, HTR1A, NRDE2, JMJD7, TUBA1B, RPL3, MTA1,
REG1CP, LENEP, BTNL2, LCN1, RFX3, PREX2, ANKMY1, PRAMEF11, ZMIZ2, ZSCAN2, IL17A, NTF3, XIST, CRHR1, MIF, HLA-DRB4, GSN-AS1, APBB2, P3H3, NYX, PHLDB1, PRO2964, LOC51145, WAS, LMX1B,
VCPIP1, MAGEC3, LILRA3, SLC28A2, DELEC1, ADGRD2, PRKG2, TCF12, LOC100294145, TBX1, SOX2, DPH5, ERCC4, KRT8, PLEKHG3, ZNF254, ARHGEF15, GLRA1, ZSCAN26, SLC38A2, MADCAM1, OR7E24, PLA2G3, CNTNAP3B, TBXT,
ST8SIA2, ADAM18, ZNF280A, ZNF208, BLVRA, KCNH1, PBOV1, RPS2, RPL18, HYDIN, LAMB4, SCIN, BTBD7, TCP10L, PXN, IL3, MMP16, IL12A, ADAMTS7, SBSPON, LINC00588, CYP4A22, IL18RAP, CDK13, CCNJ,
SNTB2, HBB, SLC7A1, IFNA2, ELOA2, FRMD1, OR2B6, DENND2A, KCNH6, OR1A2, CNGB3, GRIN2A, MBTD1, ERP29, SLC5A2, SEMA6C, HCN4, ELL, MBOAT7, CALCR, ZNF257, CLDN17, BTC, MOGAT2, MYL10,
HPSE2, PDCL, KRT18, AKAP5, LSM14A, SLC66A1, MIR622, NSUN7, DPY19L1P1, LRRN2, ZNF235, ZNF384, ACSM1, YWHAH-AS1, LOC440434, ASB4, LOC57399, NPDC1, DTX3, GVINP1, DERA, BCAN, RPS17, PLA2G2E, ENOPH1

Set: PPARD knockdown 96h MCF7
